Gene set: Disulfiram-500 mg/kg in Water-Rat-Liver-1d
Species: Rattus norvegicus
Database: Enrichr library DrugMatrix
Set type: genes differentially expressed in rat or human cells and tissues after a compound
Resource: https://ntp.niehs.nih.gov/drugmatrix/

Up-regulated or higher (301):
Abcb6, Abcc3, Abhd14b, Acaa1b, Acads, Acsm2, Adi1, Adora3, Afg3l2, Ahcy, Ak2, Ak3, Akr1a1, Akr1d1, Akr7a3, Alad, Alas1, Alpk3, Aox1, Apoa2, ARD1, Asgr2, Asxl1, Tat, Atp5f1d,
Azgp1, Banf1, Bcap31, Bola1, Bola3, Bri3, Bsg, Btf3, C10h1orf35, C1h11orf98, C1qbp, Capn15, Cavin3, Ccdc86, Cct2, Cdv3l1, Ces1c, Ces1e, Cfi, Chst10, Churc1, Cldn3, Clic2, Clpp, Cmbl,
Cmpk1, Comtd1, Cops4, Cox7a2l, Cox7b, Cpn1, Cpt1a, Creg1, Cstb, Cyb5a, Cyp1a2, Cyp2a2, Cyp2c6, Cyp2e1, Dapk1, Dars1, Dcxr, Ddit4l, Ddx1, Decr1, Dnaja2, Dnajc15, Uox, Dohh, Dsp,
Dusp11, Dusp2, Eef1b2, Eif2s1, Eif2s2, Eif3g, Eif4a1, Eif5, Elmo2, Emc3, Ephx1, F5, Faap24, Fbl, Fdx2, Fgf9, Fkbp11, Fkbp1a, Ftcd, Fth1, Gadd45a, Gamt, Gar1, Gars1, Gcgr,
Gch1, Gclc, Gclm, Gda, Gdf15, Gemin6, Glod5, Glyatl2, Gna15, Grpel1, Gsr, Gsta2, Gstm1, Gsta3, Gstp1, Haao, Hadh, Hadhb, Herpud1, Hmga2, Hmgcr, Hmox1, Hprt1, Hsd17b10, Hsd17b2, Hspa8,
Hspb8, Hspe1, Ibsp, Igfbp2, Inhbe, Ipo4, Ipo7, Kcna2, Kdelr1, Khk, Klkb1, Kti12, Lgals8, Lrp11, Lurap1l, Map2k5, Mbl1, Mcrip2, Mfsd2a, Mgat3, Mgmt, Mgst1, Mif, Mmp2, Mrpl14,
Mrpl16, Mrpl28, Mrpl9, Mrps14, Mrps33, Mrto4, Msrb1, Mtarc2, Ndufb10, Nipsnap3a, Nlgn2, Nob1, Nop58, Npm1, Nptxr, Nr0b2, Nr1i2, Nsun2, Ntmt1, Nubp1, Nupr1, Osgin1, Pabir1, Pacs1, Papss1,
Pbld1, Pcbp1, Pdcd2, Pdcd6ip, Pecr, Pef1, Pfdn1, Pfdn5, Pgrmc1, Pld2, Plpp2, Pnpt1, Pop5, Popdc2, Ppcs, Ppie, Ppp4r3a, Prdx4, Prodh2, Prps1, Psma1, Psmb10, Psmb3, Psmb4, Psmb7,
Psmc2, Psmc4, Psmd3, Psmd5, Psme1, Psme2, Ptgr1, Rab11a, Rab17, Rack1, Rbis, Rcl1, Rexo2, RGD1561181, RGD1563521, RGD1564906, Rpl10, Rpl10a, Rpl12, Rpl23, Rpl29, Rpl32, Rpl35a, Rpl39, Rpl6,
Rps10, Rps11, Rps15, Rps17, Rps19, Rps20, Rps3a, Rps6, Rpsa, Rtcb, Sar1b, Sars1, Scn4a, Sdf2l1, Selenbp1, Serpina10, Serpina3n, Serpind1, Slc27a2, Slc3a2, Slc48a1, Slpi, Smim14, Sod2, Srm,
Srsf11, Srsf5, Srxn1, Stat3, Stbd1, Stmn1, Stmp1, Tacr1, Tarbp2, Tbca, Tbce, Tcea3, Tcp1, Tfam, Timcc, Timm10, Timm13, Tle5, Tmem147, Tmem14c, Tmem150a, Tmem205, Tmem223, Tmem41a, Tmt1a,
Tnf, Tnfrsf12a, Tpd52l2, Tpsb2, Trim28, Tsku, Tst, Tubb4b, Txn1, Uba2, Ube2b, Ugdh, Ugp2, UGT1A6, Ugt2b15, Ung, Use1, Usp3, Vkorc1, Vps51, Vtn, Wdr12, Yars1, Yrdc, Zeb1

Down-regulated or lower (299):
Abcb11, Abcc6, Abhd8, Abi1, Acaa2, Acadl, Acly, Acox1, Acox2, Acp2, Acsl1, Acsl3, Acss2, Acta2, Adipor2, Adtrp, Aif1, Akap17a, Akr1c14, Alb, Aldh3a2, Aldh6a1, Anapc5, Ang, Ankrd13c,
Anpep, Apcs, Apoa1, Apoa5, Apoc1, Apoe, Arhgef19, As3mt, Asgr1, Asic3, Atp5f1a, Atp5mc3, Atp5mf, Atp5pb, Atp5po, Avpr1a, Baat, Bach1, Bckdhb, Bkgd, Bzw1, C1qa, C1qb, C1qc, C3,
C4bpb, C9, Ca3, Calm2, Carhsp1, Ccdc126, Ccl6, Cd14, Cd302, Cd74, Cdc42, Cdc50a, Cdh1, Cdo1, Ceacam9, Cept1, Cfl1, Chpt1, Cideb, Clp1, Clpx, Coa5, Copz1, Coq3, Cp,
Cpb2, Cpq, Cr1l, Creld2, Crem, Crot, Csad, Csrp1, Cth, Ctsc, Cxcl12, Cyp2c11, Cyp2c22, Cyp3a18, Cyp4f6, Cyp7a1, Dab2ip, Ddc, Depp1, Dexi, Dhtkd1, Dio1, Dlc1, Dpys, Ebp,
Echs1, Eci3, Ei24, Enpep, Enpp3, Esd, Etfb, Ethe1, Etnk1, F10, Fabp1, Fabp7, Fads1, Fah, Fasn, Fbp1, Fbxo9, Fcgrt, Fcna, Fetub, Fgb, Fmo1, G6pc1, Gabarap, Gbe1,
Gc, Gckr, Gjb1, Gk, Glul, Gne, Gnmt, Grhpr, Gucy1b2, H1f0, Hacl1, Hal, Hao2, Helz2, Hibadh, Hp, Hrg, Hsbp1, HSD3B, Hsd3b7, Hspa5, Htra1, Idi1, Igfbp3, Insig2,
Ip6k1, Itih3, Itih4, Itpa, Kank1, Kat2b, Kynu, Lamp1, Larp7, Lcat, Ldha, Ldhal1, Ldhd, Lipc, Lman1, Lmbrd1, LOC120101643, Lypla1, Lypla2, Manf, Mcee, Mgat4b, Mpc1, Mrpl43, Mrps16,
Mrps23, Msmo1, Mtch2, Ndufa3, Ndufa5, Ndufb11, Ndufb5, Ndufb8, Nfe2l2, Nfib, Nme2, Nqo1, Nr1h4, Nrep, Nsdhl, Oaf, Oas1k, Orm1, Osbpl9, Otc, P4hb, Pacc1, Pah, Papss2, Park7,
Pccb, Pck1, Pdia3, Pdia5, Pemt, Pfkfb1, Pgam1, Pgap6, Pigr, Plbd2, Plg, Plpp3, Pmvk, Pnrc1, Pon1, Pon2, Ppp1r3c, Prodh1, Prph, Psma6, Psmc1, Psmg1, Pts, Pttg1ip, Pxmp2,
Pyroxd2, Rab38, Rarres2, Rbp1, Rcbtb2, Reln, Retsat, Rfc1, RGD1309362, RGD1565157, RGD1565889, Rnase4, Rnf128, Rnf130, Rnls, Rps8, RT1-Da, S100a16, Sc5d, Sdf4, Sec11c, Selenop, Sephs2, Serpina3c, Serpina3m,
Serpini2, Sert1, Slc10a1, Slc19a2, Slc25a30, Slc34a2, Slc37a4, Slc39a4, Slc39a8, Slco1a1, Slco2b1, Smpd1, Snw1, Sparc, Spp2, Srd5a1, St3gal6, Stac3, Stard10, Stat2, Stt3b, Sub1, SULT1C1, Sult1e1, Sult2a1,
Sumo3, Tent2, Tgm2, Thada, Tln2, Tm4sf4, Tmbim6, Tmed7, Tmed9, Tmem176a, Tpt1, Tsc22d1, Ttn, Txnip, Tyrobp, Ubqln1, Upb1, Uqcrh, Vamp4, Xpo7, Yipf1, Ypel3, Zfp36l1, Znrf1
